# O-Glcnac-Regulated Performing O-Glcnac Level GSE131067 1

Organism: Homo sapiens
Source: Enrichr library RNAseq Automatic GEO Signatures Human
Set type: genes differentially expressed between conditions of a GEO RNA-seq study

Up-regulated or higher (250):
IGF2BP2, RPS23, NFKB2, SNAI1, MVD, HES2, FAM167B, TRIM16, TLE1, C4A, MAP7D1, CLIP2, PPP1R13L, COASY, PLIN3, HSPB1, PIAS3, JUNB, PITX1, GRINA, FGB, MKNK2, NCF2, SPON2, ZYX,
ATG2A, ABTB2, CDC42EP1, BRI3, FOXQ1, ID3, TBKBP1, SACK1G, TGFBI, NOTCH3, PAQR5, MAFA, CALHM3, SLC27A1, APOBEC3C, NUMBL, PCBP1, GMIP, DRAM1, C1orf226, FHOD1, CEBPB, CCN3, AGT, H2BC12,
VASN, LYPD3, ZFR, HCFC1, PLEK2, SGPL1, HELZ2, INAVA, ADAMTS15, TPBG, DDX60, SOD2, ANO9, CLDN4, ABCG1, TYMP, PHF21A, CDKN1A, FOXP4, RAB43, MYRF, SH3BP2, EEIG1, PROM2, MAP3K6,
IER3, SLC7A8, INHBB, BCL6, GATA2, ID1, CRLF1, SERPINE1, EPHX1, ENG, IL27RA, TNFRSF21, DTX3L, RELB, PDGFRB, ZNF385A, TAPBP, SH3BGRL3, GPRC5C, SACK1A, FOXC2, IGFN1, IFI35, TINCR, NPR3,
GRB7, ZCCHC24, ZNF703, CSF1, FOXN1, TRANK1, CHRD, NT5E, GRB10, TFAP2C, STIM1, ATP2A3, IGSF8, VDR, IGSF3, FAM219A, ESAM, ARHGDIA, HEG1, PDLIM7, KLF9, BLVRB, EIF4EBP1, C3, IFIT2,
C1S, C4B, KRT10, SPHK1, GFPT2, BCAR1, PCDH1, MVP, AKR1C2, FGFRL1, GRAMD1B, SOX13, APOL2, GDPD5, KCP, MUC16, SCARA5, CORO6, EPS8L3, FDPS, OGT, FBXO2, AMPD2, PREX1, B3GNT3,
SERPINE2, JUN, OASL, TUBB2A, NKAIN4, N4BP3, PHLDA2, MYO1G, PMEPA1, ITGA5, ETS1, ISG15, ADM2, MBOAT7, HES1, ALPG, PSMB9, ADGRG1, CTSA, KIF21B, ECM1, IER5, EEPD1, SULF2, ALYREF,
CFB, KRT16, TIMP3, MMP17, CSPG4, CLIC3, OSMR, ADAMTS10, PMP22, SQOR, SH3RF3, TGM2, AQP1, SESN2, FGF2, AHNAK2, TNS1, PRMT2IP, HSPB7, ICAM1, BMF, ARHGEF18, EFHD1, FOSL1, GLIS2,
CD44, ICOSLG, HKDC1, SEMA4B, SELENBP1, P2RX1, LRP10, RHOBTB3, SHANK3, PRKCA, ADM, NUPR1, OGA, TNXB, CNNM4, DLGAP4, UNC5B, CRYAB, DHRS3, PARP14, OLR1, ABCD1, FCHO1, RAB31, NTN1,
SETD1A, SAMD11, ESPN, LIMS2, TUBA4A, GPNMB, BCL3, SDC4, OSBPL7, HK1, IL4R, FMNL1, EPPK1, ZSWIM4, RTN4RL2, NNMT, SEMA6B, NPAS2, ZNF641, TIMP4, PTGES, SPOCK2, PLXNA2, FURIN, TMEM87B

Down-regulated or lower (250):
RNFT2, TTC13, BLOC1S5, ZDHHC4, SCOC, GGACT, OMA1, PEG10, KIF3A, CUEDC2, C1orf74, LINC02210, ZNF252P, AIMP2, MAGEF1, GOLGA1, FASTKD3, ATG4C, TMEM14B, MED20, RAD17, TMEM141, MST1, PCMTD2, TCTN1,
LMLN, PMS1, COQ9, PARD6A, ACTMAP, CCDC18, DARS1, NARS2, HENMT1, SEL1L, ZMYM6, CIRBP, TUBGCP5, ZNF717, FSD1, TMEM198B, RPA3, RNF224, SYP, ANKRD12, GCDH, CPSF3, SUMF2, FARSB, RAB43P1,
ATRN, RUSF1, SYCP2, CFAP36, POP5, SETDB2, METTL25B, RUVBL1, MPP2, MRRF, FOXRED1, DSN1, TMEM205, MPC1, EIF3CL, MSLNL, ZNF74, CREB3L4, YIF1A, ARL6IP6, LSM4, CTSF, IMPDH2, FBXO4, C5,
PEX1, GTF2IP13, C16orf95, MYH10, SURF1, RECQL5, SMC1B, RAD50, PDE6D, ACADSB, CH507-9B2.3, TMEM42, EML6, MSH5, ENTPD5, FIGNL1, HMMR, MSH5-SAPCD1, WBP1, ISOC2, IGFBP3, DEPDC7, DGCR6L, ARMC1, EI24,
RNF141, MIPEP, NPRL2, CYB5D2, CUL9, GATD3, ERLIN2, ASB13, ZFP41, PLEKHG4, BBS10, MRPS33, CEP290, CFAP68, NEK9, TCTN3, ASPM, CYB5R5, DZIP3, MEGF8, SIAE, FAN1, AIRE, WDR5B, COG4,
PMVK, NRSN1, LMBRD2, RANBP2, PPOX, GTF2E1, COA5, PNPLA4, PRMT2, TRIM66, LRRC23, ALDH16A1, NDUFC2-KCTD14, LYRM7, ZNF512B, HDAC6, RP11-111M22.2, FCSK, CETN3, VDAC3, FAM234A, TMEM129, SLC2A11, PPEF2, DRC12,
VCF2, MUTYH, PCYOX1L, ANKRD26, ZNF358, SRI, SLX1B, TTC3P1, GDAP1, BOLA3, PARP6, MRPL24, TKFC, DMAC1, MMUT, ATRIP, HLA-F, ACAD10, TEX261, TEX264, VIPAS39, AAAS, NUDT16, PAAF1, IFT80,
CENPS, TMEM230, HEMK1, PRKAR1B, GTF2H3, SEC11C, SLC25A46, BRCA2, PEX10, LRRC20, HAGH, UROS, MPV17, HDDC3, CEP63, SH3YL1, BRME1, ATP6V0E2, SERPINI1, ZNF33B, TTC14, IFT27, ABHD14B, NSMCE1, CBY1,
TTC12, DPM3, ATPSCKMT, SLX4, TRMT1L, GET1, NFYA, MTR, SIRT2, TMEM106B, HINT2, ATP5PD, YBX2, BACE1, GBA1LP, RPA2, TIMMDC1, SORT1, WDR54, HSD17B8, KNTC1, DCAF8, TRAPPC6A, ACAD8, IMPACT,
PPP2R3B, PAN2, POT1, MSANTD4, USP20, RABL2B, C22orf46P, GALE, AMZ2, GTF2H5, THNSL1, PTGR2, ALDH4A1, ZNF862, PODXL2, LARS1, MBNL3, VTI1B, ATP6AP2, BDH1, ELP6, CCDC25, ARL2, RPGRIP1L, TDRKH

Study: GSE131067
